Perturbed factor: Vdr (DataSet_11_174)
Organism: Mus musculus
Source: KnockTF
Method: differential expression after knockdown or knockout of a transcription factor or cofactor; direction is not given

Most changed genes, in the source's order (500):
Xcr1, Ecel1, Ccr3, Wdpcp, Htr2c, Ca11, Sult2a2, Aoc3, Heph, Pycr1, Stat4, Shank3, Rasip1, Ltbp1, P2ry1, Orm2, Lhx5, Hbegf, Fxyd7, Tbx1, Zfy2, Grik1, Chst2, Ift88, Cacnb4,
F12, Lta, Fut9, Gstm6, Myo1d, Itih3, Cyp2d13, Mob3b, Foxa3, Vsig2, Otx2, Inmt, Shd, Krtdap, Cdc42ep1, Lpar4, Zng1, Prm2, Slc19a3, Ctla4, Tie1, Ephx2, Fgf8, 2700099C18Rik, Bcl7a,
Cst5, Zfp936, Orm1, Mnd1, Wif1, Efna3, Rxrg, Osr2, Cyp2c55, Nkx2-1, Capza1b, Psapl1, Ifna9, Rnf186, 4921536K21Rik, Ceacam14, Ptprcap, Cripto, Cyp2d10, Cts7, Plin4, Tmem45a, Serpina3a, Hrnr, Abcc6,
Tmem98, Bach2, Arhgdig, Zcchc18, Arhgef5, Saxo6, Tssk6, Myoz2, Wnt3, Ovol2, Irx3, Lrrn1, Gdf15, Lrriq4, Ifna2, Spmip5, Plag1, Eya2, Srcin1, Sult4a1, Cadps, Hnf4g, Zfp455, Acsf3, Nat3,
Moxd1, Cd209e, Tspan15, Eya4, Ltk, Fut10, Card14, Pth, Igfbp1, Krt72, Bmpr2, Tnnt3, Sprr1b, Parva, Itgb3, Scel, Tas2r105, Mal2, Dmbt1, Cd79a, Chrna5, Alg13, Sema3b, Zfp689, Vmn1r56,
Gcnt3, Rrad, Ggact, Gipc3, Rhag, Ing4, Otoa, Krt33a, Gli3, Mup5, Cd5, Stmn4, Angpt1, Npy5r, Zp3r, Adam24, Sec14l4, Cyp17a1, Uchl1, Slc10a2, Tmc2, Crybb3, Galntl5, Pbp2, Klrc3,
Sema5a, Nrl, Jup, Slco6b1, Bzw2, Rdh16, Prph2, Hopx, Acy3, F2rl1, Vmn1r47, Hoxd9, Xirp1, Cd19, Ntng2, Rpp25, Plcd1, Tst, Clnk, Eppk1, Plscr2, Cabp7, Sval1, Lrrc2, Ccdc134,
Ephb4, Matn1, Efna5, Kcnk7, Ndp, Chtf18, Cxcl1, St6galnac2, Ccnb1, Homer2, Mlxipl, Degs2, Irf4, Grin3b, Pacrgl, Ager, Lmod2, Cmtm2a, Slc2a9, Acrv1, 1700018B24Rik, Kif21b, Gabrr1, Prol1, Amdhd1,
Sry, Egr4, Adtrp, Rnf208, Maff, Parp16, Dkkl1, Prss12, Rpgr, Pde6c, Serpinb2, Tead2, Ankef1, Lpar3, Ccnk, Gypa, Smarcd3, Cyp3a16, Scnn1b, Pip4k2b, Slc4a10, Pnliprp1, Cacna1b, Prkd1, Hes1,
Cyp11a1, Nek1, Tex21, Hrg, Prop1, Lims2, Necab3, Gp1bb, Dlx6, Gc, Amy1, Pcgf1, Actc1, Armcx4, Vegfc, Grin2c, Rbfox1, 4930483J18Rik, Flt3, Ftmt, Npy1r, Dusp6, Fam89a, Sh2d1a, Scx,
Trim17, Snn, Gimap3, Rasd1, Pdzk1, Entpd6, Retnla, Klk4, Hormad1, Sorbs3, Tnfaip6, Pcsk1n, Cyp2j13, Lce1l, Omt2b, Tbx4, Rgs20, Tas1r1, Abcc10, Ptgis, Kcnj12, 1700067P10Rik, Dcaf12, Tll2, Rasl10a,
Ccl20, Or13c7, Pla2g2c, Tyms-ps, Casp14, Stra8, Lipf, Olah, Cnih3, Jdp2, Cd7, F3, Hey1, Bok, Ankrd27, Areg, Lce1g, Zfp109, Pglyrp1, Arl4d, Cd24a, Pawr, Ascl3, Myh4, Mc2r,
Cntnap4, 1700001O22Rik, Adam22, Kcnn1, Defb8, Pvalb, Gimap6, Shcbp1, Gimap1, Six5, L3hypdh, Ppl, Sall2, Meox1, Foxd3, Erbb2, Sstr4, Mmel1, Fshr, Nhlh1, Prdm5, Hspa12b, Zp2, Vmn1r11, Kazn,
Grik5, Cdh22, Ccl25, Cdkal1, Rad54l2, Ccl6, Rgs8, Flnb, Mpdz, Crygb, Muc1, Apobec2, Vdr, Prom1, Cdk5r2, Rdh1, Cybrd1, Slfn4, Irx1, Cyp19a1, Cldn8, Cuzd1, Ifitm6, Fezf2, BC053393,
Pdgfa, Ryr1, Lefty1, Sall1, Nnat, C3, Sapcd1, Ifna11, Gsdma, Apcs, Tanc1, Pacrg, Slit1, Thoc6, Col11a2, Upk3a, Or4e5, Il17rd, Top3a, Lmo1, Galr2, Fzd1, Kremen1, Kptn, Cd177,
Arc, Pcdh15, Insrr, Cdh2, Svs3a, Efna1, Tff2, Pex5l, Slc33a2, Klhl13, Rin1, Vax1, Prrx2, Lcn5, Hes7, Acox2, Ptger1, Cryba1, Prdm4, Lect2, Gli2, Neurog2, Ly6g6d, Myct1, Nos3,
Cbln3, Gdap1l1, Trim7, Mcam, Fscn3, Ctsw, Ly6d, Crisp3, Tgm3, Chrdl1, Spata4, Gprc5c, Krtap12-1, Krt33b, Drd4, G6pd2, Fgg, Rad51, Kcna4, Gjb5, Hdac9, Rab40b, Neu2, Rcan2, Apoa4,
Gdf3, Peli2, H2-Q5, Magea6, Vamp2, Cryaa, Akr1c14, Tlr5, Nsg2, Gm20362, Ppy, Cdhr1, Mmp20, Gsx2, Itgbl1, Pou3f3, Nek2, Zfp746, Vit, Opn1mw, Tcea3, Havcr1, Ccdc175, Pcdhb9, Adra2b,
Elovl4, Hes3, Gab2, Cort, Tmod4, Cyp27b1, Zfp40, Vmn1r13, Cngb3, Abi3bp, Rab37, Treh, Clcn2, Klk1b27, Lgals7, Mxd1, Cacnb2, T2, Ereg, Dlc1, Rdh11, Prl3b1, Tnfaip8l1, Glra3, Rrh,
Or4e2, Pth2, Ybx2, Trib2, Zfp688, Zfp566, Slc5a11, Tnmd, Hoxb13, Esx1, Stard6, Ptgdr, St8sia3, Vangl2, Gucy2c, Pgam2, Drc1, Abhd8, Gpc1, Atp4a, Gtf2a1l, Golt1a, Ppef2, Tbx2, Gpr12
